Gene list: CPC008 VCAP 6H-vu0415010-10.0
Species: Homo sapiens
Database: Enrichr library LINCS L1000 Chem Pert
Set type: genes differentially expressed after treatment with a drug or compound
Resource: https://clue.io/

Up-regulated or higher (12):
- AGRN (agrin)
- ANXA11 (annexin A11)
- ARHGAP35 (Rho GTPase activating protein 35)
- CAPRIN2 (caprin family member 2)
- CCNC (cyclin C)
- CDK10 (cyclin dependent kinase 10)
- CYSLTR2 (cysteinyl leukotriene receptor 2)
- DHRS2 (dehydrogenase/reductase 2)
- GYS1 (glycogen synthase 1)
- TMEM97 (transmembrane protein 97)
- ZNF862 (zinc finger protein 862)
- ZSCAN18 (zinc finger and SCAN domain containing 18)

Down-regulated or lower (9):
- ADAP1 (ArfGAP with dual PH domains 1)
- COLGALT2 (collagen beta(1-O)galactosyltransferase 2)
- DNAI2 (dynein axonemal intermediate chain 2)
- EI24 (EI24 autophagy associated transmembrane protein)
- GNAT1 (G protein subunit alpha transducin 1)
- IL16 (interleukin 16)
- NPHP4 (nephrocystin 4)
- TAOK2 (TAO kinase 2)
- TM4SF1 (transmembrane 4 L six family member 1)
